Organism: Homo sapiens
Source: Enrichr library LINCS L1000 Chem Pert
Set type: genes differentially expressed after treatment with a drug or compound
Resource: https://clue.io/

Up-regulated or higher (47):
- CA14 (carbonic anhydrase 14)
- CACYBP (calcyclin binding protein)
- ABCF2 (ATP binding cassette subfamily F member 2)
- ARHGEF3 (Rho guanine nucleotide exchange factor 3)
- TMEM230 (transmembrane protein 230)
- CCHCR1 (coiled-coil alpha-helical rod protein 1)
- ANO10 (anoctamin 10)
- ABCA4 (ATP binding cassette subfamily A member 4)
- HLF (HLF transcription factor, PAR bZIP family member)
- GTF2H3 (general transcription factor IIH subunit 3)
- ANGEL2 (angel homolog 2)
- CBFA2T2 (CBFA2/RUNX1 partner transcriptional co-repressor 2)
- CA12 (carbonic anhydrase 12)
- ASAP2 (ArfGAP with SH3 domain, ankyrin repeat and PH domain 2)
- NOTCH1 (notch receptor 1)
- LOX (lysyl oxidase)
- EPB41L1 (erythrocyte membrane protein band 4.1 like 1)
- FAM149B1 (family with sequence similarity 149 member B1)
- APOE (apolipoprotein E)
- SH3BP5 (SH3 domain binding protein 5)
- AASS (aminoadipate-semialdehyde synthase)
- ASIC2 (acid sensing ion channel subunit 2)
- DLGAP1 (DLG associated protein 1)
- NKAPD1 (NKAP domain containing 1)
- GABBR2 (gamma-aminobutyric acid type B receptor subunit 2)
- UTP14A (UTP14A small subunit processome component)
- APMAP (adipocyte plasma membrane associated protein)
- GHR (growth hormone receptor)
- CD44 (CD44 molecule (IN blood group))
- PHGDH (phosphoglycerate dehydrogenase)
- EYA2 (EYA transcriptional coactivator and phosphatase 2)
- DBH (dopamine beta-hydroxylase)
- KLHL21 (kelch like family member 21)
- AHNAK (AHNAK nucleoprotein)
- VPS26C (VPS26 endosomal protein sorting factor C)
- BIRC2 (baculoviral IAP repeat containing 2)
- ADH5 (alcohol dehydrogenase 5 (class III), chi polypeptide)
- ACRV1 (acrosomal vesicle protein 1)
- BATF (basic leucine zipper ATF-like transcription factor)
- NAXD (NAD(P)HX dehydratase)
- BIN1 (bridging integrator 1)
- FDFT1 (farnesyl-diphosphate farnesyltransferase 1)
- HLA-DRA (major histocompatibility complex, class II, DR alpha)
- TLCD3A (TLC domain containing 3A)
- DSG2 (desmoglein 2)
- ARHGAP28 (Rho GTPase activating protein 28)
- DLGAP4 (DLG associated protein 4)

Down-regulated or lower (17):
ASB1, CACNB2, CCL22, CYP1A2, DEFB1, EGFR, FAM184A, HRH3, ITGB5, ITM2B, KIF18B, LRPAP1, NOS3, OXCT1, PLCB3, TMCO1, ZNF821

Gene list: CPC018 HT29 6H-arp 101-10.0
